AB-73-SW45_10uM
Homo sapiens, Harmonizome dataset NIBR DRUG-seq U2OS MoA Box Gene Expression Profiles

Dose=10uM, Citalopram, 5-HT Reuptake Inhibitors targeting SLC6A4 (Novartis, 2771)

Link: https://pubchem.ncbi.nlm.nih.gov/compound/2771
Set type: drug perturbation
Association: gene-drug perturbation associations by differential expression of gene following drug perturbation
Measurement: gene expression by RNA-seq

Increased expression (28):
RPLP1, COX8A, RPL18A, RPL37A, RPS15, RPL38, COX6B1, RPS21, ATOX1, C19orf33, RPL18, RPLP2, RPS19, NDUFA9, RPS29, TIMM17B, ZNHIT1, MZT2B, RPL37, RPS27, CTSS, RPL28, CYP39A1, RPL34, ROMO1,
EIF5AL1, RPS18, TBCB

Decreased expression (1):
RBPJ
